# Cellular Cell-Derived Cardiomyocytes Melphalan GSE150055 1

Organism: Homo sapiens
Source: Enrichr library RNAseq Automatic GEO Signatures Human
Set type: genes differentially expressed between conditions of a GEO RNA-seq study

Up-regulated or higher (250):
NEFL ID1 DUOXA2 COX8A VAMP2 SLC6A6 PHLDB3 IER5 GSS CACNA2D2 APOBEC3C CDKN1A RHOD DDR1 CEND1 PCNA GLS COMTD1 CMBL ZFYVE16 MRPL41 FBXO22 PHPT1 SIDT2 ALAS1
GFOD1 TM7SF2 ST3GAL1 ARRDC3 LIF FAS EPHB3 RPS27L TP53INP2 SDC3 PHLDA3 BLCAP HSPB8 SPATA18 ACHE LAMA1 TRAF4 ELFN1 FITM2 KCTD10 ATP5MC1 ISYNA1 SOD3 ANKRD30BL HMOX2
CLN8 EDA2R ACO2 AXIN2 BBC3 GAMT TP53INP1 SYTL1 RRM2B SDC1 SRCIN1 GRIK5 SERPINB1 H4C8 TUBB3 PFKFB2 PHLDA1 SESN2 SLC25A11 JCAD PPM1D TNFRSF10B TM7SF3 ODC1 CDC42BPG
SCN5A KLHDC7A CEL MYO1B H2AC19 DNAI3 PTEN KIFAP3 PRKAG2 PLXNB3 CCDC90B ATP1A1 ETV5 SCN2A EPHA2 TRIAP1 F11R PTBP3 CLDN10 TRH GADD45A ELAPOR2 CDS1 GSTK1 GPCPD1
TIMM17A RETSAT APOE LIX1 ANK1 STK17A PTP4A1 S100A13 RPS6KA1 NSF CTSZ NTPCR ZNF385A NGFR SH3TC2 GAA SP6 ATP6V0B SHC1 MAST4 ZMAT3 SULF2 INKA2 RHOC KLLN
TMEM141 TNNT1 SYT7 RGS5 EPS8L2 RABGGTA MDM2 PLTP H2AC6 HAS2 KCTD12 PHYH SESN1 IDH3A MEF2C MAPRE3 FEZ1 LRRTM3 PRDX1 EI24 POLH LGI4 EPHA4 LACC1 GDF15
NECAB3 H1-2 MAP3K12 ADCY5 MSX2 GPX3 PLCD3 DUOX2 MYO6 PIDD1 FBXO32 GPX1 LYPLA2 UNC5B ATP6V1F DDB2 LAMA4 ACY1 LRRC4 UBE2L6 ID2 IGSF3 CSRP3 RIMS3 TMEM63B
RIPOR2 TNFRSF10C DCP1B HSPA4L STAT6 JAG1 SACK1H TOMM34 TNFRSF10D BTG2 H4C14 EFNB1 SLC44A2 ADAMTSL4 COX6A1 ITGA6 STING1 AC007325.2 PRKX ESRRA COX6B1 MTPN TAX1BP3 CSPG4 SDC4
ASCC3 TECRL RHOBTB2 SRA1 KLHL12 APLP1 GDF11 PLK3 AC007325.4 SLC43A2 AEN TSPAN11 MAP1A RNF19B BLOC1S2 AKR1B1 REEP2 SIRT2 BCL2L1 TP53I3 LYPD6 KCTD17 CSDC2 RP11-611O2.3 AOPEP
CCND2 CCP110 SERINC2 COX7A2 ISCU CPE SLC12A4 TNFRSF21 HES1 PRODH XPC FDXR LPGAT1 LRPAP1 KIF5C SLC26A2 VWDE TIGAR SAT1 TCTA KITLG RNPEP MTFR1L RUSC1 BAX

Down-regulated or lower (250):
COL12A1, ARHGAP26, ADAMTS19, INPP5A, DYM, MARCKS, MYH7, CUX1, CCNB1, TRDN, MAZ, LDLRAD4, DMD, ADAMTS12, TGFBI, IGFBP7, COL11A2, CNN1, SEMA5A, LOXL2, RP11-415I12.2, FRY, MYL7, KANK2, DENND1A,
WNT5A, ACTC1, TNC, RELN, SND1, EXOC4, NBEA, C7, RHOQ, CCDC3, FGF12, ATXN1, QKI, HSPB7, HMGA2, FAF1, EFNA5, TPX2, CACNA2D1, FBXL17, ITGA1, CENPF, TTC28, TOP2A, ASB2,
NBAS, MYOM1, RBMS3, PEG10, GUCY1A2, GRID1, CLSTN2, LTBP1, SORBS1, PDGFD, ROBO2, KIF20A, COL5A2, ASS1, MYL4, ITGA8, CAB39L, PALM2AKAP2, PTPRM, LRATD2, FRAS1, CDH3, TBCD, HSPB3, SIPA1L1,
MYL9, CXCL12, ARSB, DYSF, GDF6, FSD2, ANLN, DLK1, PHLDB2, GPC6, FLRT2, AFF3, TRAPPC9, PLCXD3, SCG2, MTSS1, FHOD3, TSC22D3, EXOC6B, MYO18B, TNNC1, SORBS2, AKAP6, PTPRD, ADAMTS9,
SBF2, HEY2, COL22A1, SH3BGR, ZNF704, LDB3, FZD1, FAM171A1, COL14A1, LBH, PRKCA, RIMKLA, HECW2, CRYBG3, STARD4, LPP, PFKP, COL1A1, SPIDR, FXYD6, ROBO1, RALGAPA2, COL3A1, NCAM1, RSU1,
BUB1, SNCAIP, KCNQ1, SYNE2, LMOD1, COL4A2, COBL, LRBA, COL6A3, IL17RD, CCN2, MTUS2, SPON1, SMYD1, LRRC32, PARD3, ANK2, FBXL22, CPS1, CTNNA3, PPP1R1A, FZD2, NRP2, CDKAL1, PLXNA4,
MFAP4, PPP1R9A, PHACTR1, THSD4, RCSD1, GPRIN3, CRABP2, PDLIM3, ACTN2, MAN1C1, CDK14, SPOCK1, FBXL7, EFNB3, KLF12, POPDC2, MAGI2, PCDHAC2, PALLD, FER, RYR2, SLC16A3, PYGL, GREM1, ADGRL3,
MSRB3, CRIM1, DOCK1, MYOF, TSC22D2, PHF24, AKT3, HK2, TGFB1I1, FILIP1, TNNI1, KPNA2, ADAMTS6, CACNA1C, TBC1D5, SLC8A1, IGFBP3, ADAMTS2, PLCL2, MYO1E, HSPB1, VPS13B, DEPDC1, UNC5C, KCNQ5,
ITSN2, LEFTY2, TPM1, SOBP, SYNPO, TAGLN, ARHGAP11A, MAP4, SLC2A1, PTPRG, IFIT1, TLN2, DPYSL5, HRH2, KCNIP2, ERBB4, FHL1, SNX29, SLIT3, ADAM12, HEPH, IGF2, PHGDH, FTO, SERPINE2,
BCAS3, LAMA2, FBN1, RNF150, ADAMTSL1, ANXA3, AGAP1, NREP, UTRN, ACTA2, GPT2, BCAT1, CACHD1, LARGE1, RPS6KA2, COL5A1, TPM4, ASPM, LDHA, ITGB5, TSPAN5, ACTG2, SORCS1, TBX20, GPC3

Study: GSE150055
